Organism: Homo sapiens
Source: Enrichr library LINCS L1000 Chem Pert
Set type: genes differentially expressed after treatment with a drug or compound
Resource: https://clue.io/

Up-regulated or higher (50):
- ALCAM (activated leukocyte cell adhesion molecule)
- ARG2 (arginase 2)
- ASMTL (acetylserotonin O-methyltransferase like)
- ASNS (asparagine synthetase (glutamine-hydrolyzing))
- BEX4 (brain expressed X-linked 4)
- CCL18 (C-C motif chemokine ligand 18)
- CCL20 (C-C motif chemokine ligand 20)
- CD52 (CD52 molecule)
- CD99 (CD99 molecule (Xg blood group))
- CDKN1B (cyclin dependent kinase inhibitor 1B)
- CDKN1C (cyclin dependent kinase inhibitor 1C)
- CMAHP (cytidine monophospho-N-acetylneuraminic acid hydroxylase, pseudogene)
- CYP1B1 (cytochrome P450 family 1 subfamily B member 1)
- CYP4B1 (cytochrome P450 family 4 subfamily B member 1)
- DPYD (dihydropyrimidine dehydrogenase)
- EIF1AY (eukaryotic translation initiation factor 1A Y-linked)
- GATA2 (GATA binding protein 2)
- HOXB2 (homeobox B2)
- HOXB6 (homeobox B6)
- ITGBL1 (integrin subunit beta like 1)
- KCTD12 (potassium channel tetramerization domain containing 12)
- LAMP3 (lysosome associated membrane protein 3)
- MAL (mal, T cell differentiation protein (MAL blood group))
- MAOA (monoamine oxidase A)
- ME1 (malic enzyme 1)
- MME (membrane metalloendopeptidase)
- NEBL (nebulette)
- NKX3-1 (NK3 homeobox 1)
- NOP53 (NOP53 ribosome biogenesis factor)
- NPTX2 (neuronal pentraxin 2)
- NR3C1 (nuclear receptor subfamily 3 group C member 1)
- PBX3 (PBX homeobox 3)
- PGLS (6-phosphogluconolactonase)
- PLPP3 (phospholipid phosphatase 3)
- PTGDS (prostaglandin D2 synthase)
- QPCT (glutaminyl-peptide cyclotransferase)
- RAB11FIP2 (RAB11 family interacting protein 2)
- RPS4Y1 (ribosomal protein S4 Y-linked 1)
- SCNN1A (sodium channel epithelial 1 subunit alpha)
- SELENOP (selenoprotein P)
- SLC25A6 (solute carrier family 25 member 6)
- SSBP2 (single stranded DNA binding protein 2)
- STON1 (stonin 1)
- TCTA (T cell leukemia translocation altered)
- TFPI (tissue factor pathway inhibitor)
- TMSB15A (thymosin beta 15A)
- TSC22D3 (TSC22 domain family member 3)
- TSPAN4 (tetraspanin 4)
- TUSC3 (tumor suppressor candidate 3)
- WDR13 (WD repeat domain 13)

Down-regulated or lower (41):
APOBEC3B ARG1 ATAD2 BCL2A1 CA12 CA2 CALML5 CCL2 CKB CNN3 DNAJA3 EIF5 ELANE ESR1 FGFR3 GINS1 GPD1L GPER1 IGFBP3 LRP8 LTF MICAL2 MMP12 MMP9 MSX1
PDE4B PPIF PRG2 PRTN3 PTPRD RBP1 RRM2 S100P SLC16A1 TF TFRC TLE1 TMEM158 TPBG TYMS ZWINT

Gene list: LJP006 HCC515 24H-sirolimus-1.11
